Organism: Mus musculus
Source: Enrichr library SysMyo Muscle Gene Sets
Set type: genes differentially expressed in disease samples or models against controls
Resource: http://sys-myo.rhcloud.com/

Up-regulated or higher (146):
Abca8a, Abcc9, Acyp2, Adamts4, Adamts1, Adcy4, Adgrl4, Adh1, Agmo, Ahr, AI661453, Aldh1a1, Aldh1a2, Amy1, Ankrd29, Anxa1, Aox1, Apoe, Arhgap18, Arid5a, Arl4d, Asb5, Atp2a1, AW112010, C1qa,
C1qtnf9, C1ra, Ca4, Casp12, Casp4, Cd163, Cd38, Cdc50b, Cdh19, Cfh, Cldn5, Clu, Cxcl12, Cyp4b1, Dclk3, Dmkn, Lbp, Emp1, Ephx1, Fgl2, Fmo1, Fosl1, Fxyd5, Gabarapl1, Gal,
Gas6, Gbp2, Gbp7, Gem, Gm13889, Gpm6a, Gpr4, Gucy1a1, H2-Aa, H2-Ab1, H2-M3, Hhex, Higd1b, Hrct1, Hsd11b1, Ifi27l2a, Ifi44, Ifit1, Il17ra, Irag1, Irf7, Kank3, Kcnk6, Kitl, Lmo2,
Lratd2, Lrrn4, Lrrk2, Lyz2, Mcemp1, Mpzl2, Mss51, Myo1d, Myoc, Nedd9, Nkain4, Nos3, Nrn1, Nrp1, Ociad2, Osr1, Pah, Parp10, Parp14, Pdlim2, Pfkp, Pik3r1, Pla2g4a, Plat, Plekhf1,
Pltp, Pnp, Ppp1r2, Prg4, Psmb9, Ptgs2, Ptprr, Rabgef1, Rapgef5, Rarres2, Rnase4, Rnd3, Rnf130, S1pr1, Scara5, Serpina3n, Serpinb6a, Sgk1, Sgms2, She, Slc10a6, Gda, Slpi, Smagp, Smoc2,
Sox18, Srxn1, St3gal6, Stap2, Stard10, Steap4, Stx11, Sybu, Tap2, Tapbp, Tfpi2, Tgfbr3, Tgif1, Timp4, Tm4sf1, Tmtc2, Trim30a, Trim34a, Trpc3, Uba7, Vwf

Gene list: MGS1167 Murine Pax3GFP primary myoblast age6wk v age1wk GSE15155
Study: GSE15155
